Organism: Rattus norvegicus
Source: Enrichr library TG GATES 2020
Set type: genes differentially expressed in rat or human cells and tissues after a compound
Resource: https://toxico.nibiohn.go.jp/english/

Genes (229):
Abhd3, Acat2, Acot2, Acyp2, Adh1c, Adrm1, Aktip, Alg12, Amigo3, Anxa7, Aqp11, Arl6, Armcx3, Arpc5l, Arrdc3, Asrgl1, Atf5, Atf6, Atg13, Atp2b2, Aurka, B3gnt2, Bhlha15, C5h1orf122, Ca3,
Calu, Cars1, Casp4, Cavin3, Ccdc127, Ccdc47, Ccl5, Ccna2, Ccnb1, Ccnb2, Ccnd1, Ccnf, Cdc20, Cdca3, Cdca5l1, Cdh11, Cdk2ap2, Cdkn1a, Cdkn3, Ces1c, CGCT, Chchd6, Cited2, Cks2, Cltb,
Cope, Copg1, Creld2, Csrp2, Ctdspl, Cxcl9, Cyb561, Cyp4a8, Dad1, Ddost, Dhdds, Dhx58, Dixdc1, Dnajb11, Dnajc3, Dnlz, Dpagt1, Dph3, Ecscr, Ect2, Edem2, Egr1, Eif1ad, Enpp3, Erp29,
Fgf21, Fkbp11, Fmo1, Foxm1, Fyb1, Gbgt1, Gck, Gmppa, Gmppb, Gosr2, Gpt2, Gstm7, Gtpbp2, Hamp, Hars1, Hbs1l, Hcfc2, Hm13, Hmgcr, Hmmr, Hsd17b7, Hsd3b7, Hsdl2, Hspa13, Hyou1,
Ifi27l2a, Ifrd1, Ift20, Ikbip, Inpp1, Ipo4, Irak1, Isyna1, Itgb1bp1, Iyd, Josd2, Kif20a, Knstrn, Krt10, Krt18, Lepr, Lgsn, LOC102547700, LOC102551211, LOC102552343, Lrrc59, Mamdc2, Manf, Mcts2, Mlec,
Mllt3, Mthfr, Myo5b, NAIP3, Nelfe, Nfia, Nfu1, Nipal2, Nr1h4, Nucb2, Nuf2, Nusap1, Odc1, Osbpl3, Ostn, P3h1, Pax4, Pbk, Pck2, Pclaf, Pla2g2a, Plcxd2, Plk1, Plpp5, Pola2,
Prc1, Prkra, Prps1, Rab5if, Reep5, Retreg3, Rexo2, Rint1, Rnf125, Saraf, Sdf2l1, Sec11c, Sec23b, Sec61a1, Selenok, Selenos, Sema3d, Serp1, Serpina3m, Setd4, Sgsm3, Shcbp1, Slc22a5, Slc25a38, Slc25a39,
Slc30a7, Slc35b1, Slc35e1, Slc38a10, Slc39a7, Slc3a2, Slc44a4, Slc9d1, Slco1a6, Smc2, Smim14, Smpd3, Sorl1, Spats2l, Spc24, Srp19, Srp54a, Ssr1, Ssr2, Stard13, Tacc3, TCPM1, Tfpi, Thrsp, Tk1,
Tmed3, Tmed9, Tmem120a, TMEM167, Tmem248, Tmem258, Tmem9, Topbp1, Trabd, Trib3, TRIM34B, Trim5, Txndc5, Uba5, Ube2t, Ubxn4, Ufm1, Ufsp2, Uso1, Vegfb, Wdr45, Xpnpep2, Xpot, Yipf5, Yrdc,
Zdhhc2, Zfand2a, Zfp612, Zfp763

Gene list: 24hr carbon tetrachloride
